Genotyping primer sequences, PMC6996162 (Table3)
Homo sapiens, Enrichr library Table Mining of CRISPR Studies

Study: PMC6996162
Set type: hits from tables of published CRISPR screens

Genes (10):
- AMZ2 (archaelysin family metallopeptidase 2)
- PTPRD (protein tyrosine phosphatase receptor type D)
- EVI5 (ecotropic viral integration site 5)
- SLC16A6 (solute carrier family 16 member 6)
- ARSG (arylsulfatase G)
- FZD6 (frizzled class receptor 6)
- DCLK1 (doublecortin like kinase 1)
- GRM8 (glutamate metabotropic receptor 8)
- TGM6 (transglutaminase 6)
- SIK3 (SIK family kinase 3)
